Organism: Homo sapiens
Source: Enrichr library LINCS L1000 Chem Pert
Set type: genes differentially expressed after treatment with a drug or compound
Resource: https://clue.io/

Up-regulated or higher (61):
- NR2E3 (nuclear receptor subfamily 2 group E member 3)
- CALU (calumenin)
- RPAP1 (RNA polymerase II associated protein 1)
- RAB11FIP2 (RAB11 family interacting protein 2)
- ABR (ABR activator of RhoGEF and GTPase)
- ICAM2 (intercellular adhesion molecule 2)
- TRAM2 (translocation associated membrane protein 2)
- ENDOU (endonuclease, poly(U) specific)
- GRIN1 (glutamate ionotropic receptor NMDA type subunit 1)
- PCBD1 (pterin-4 alpha-carbinolamine dehydratase 1)
- WASHC3 (WASH complex subunit 3)
- ASGR2 (asialoglycoprotein receptor 2)
- EYA2 (EYA transcriptional coactivator and phosphatase 2)
- IGHMBP2 (immunoglobulin mu DNA binding protein 2)
- FSD1 (fibronectin type III and SPRY domain containing 1)
- P2RY14 (purinergic receptor P2Y14)
- LIMCH1 (LIM and calponin homology domains 1)
- COX7B (cytochrome c oxidase subunit 7B)
- USP7 (ubiquitin specific peptidase 7)
- POLR2B (RNA polymerase II subunit B)
- SYNRG (synergin gamma)
- ETS1 (ETS proto-oncogene 1, transcription factor)
- KLF15 (KLF transcription factor 15)
- DPYD (dihydropyrimidine dehydrogenase)
- LONP2 (lon peptidase 2, peroxisomal)
- RETSAT (retinol saturase)
- MEAK7 (MTOR associated protein MEAK7)
- PPP1CA (protein phosphatase 1 catalytic subunit alpha)
- ATP5F1D (ATP synthase F1 subunit delta)
- CASKIN2 (CASK interacting protein 2)
- ABI2 (abl interactor 2)
- IDH3A (isocitrate dehydrogenase (NAD(+)) 3 catalytic subunit alpha)
- UBAP2L (ubiquitin associated protein 2 like)
- PPIA (peptidylprolyl isomerase A)
- CAPG (capping actin protein, gelsolin like)
- CBLL1 (Cbl proto-oncogene like 1)
- MAGI1 (membrane associated guanylate kinase, WW and PDZ domain containing 1)
- PTGES (prostaglandin E synthase)
- BAIAP3 (BAI1 associated protein 3)
- DNAH17 (dynein axonemal heavy chain 17)
- BTF3P11 (basic transcription factor 3 pseudogene 11)
- DCAF11 (DDB1 and CUL4 associated factor 11)
- KRT31 (keratin 31)
- DNMT1 (DNA methyltransferase 1)
- LEPR (leptin receptor)
- ALDH18A1 (aldehyde dehydrogenase 18 family member A1)
- PRR14 (proline rich 14)
- EHBP1 (EH domain binding protein 1)
- RELB (RELB proto-oncogene, NF-kB subunit)
- FBXO9 (F-box protein 9)
- NCR3 (natural cytotoxicity triggering receptor 3)
- COX7A2 (cytochrome c oxidase subunit 7A2)
- ELK4 (ETS transcription factor ELK4)
- KLHL26 (kelch like family member 26)
- XK (X-linked Kx blood group antigen, Kell and VPS13A binding protein)
- DKFZP434A062 (uncharacterized LOC26102)
- NTRK2 (neurotrophic receptor tyrosine kinase 2)
- APOBEC3A (apolipoprotein B mRNA editing enzyme catalytic subunit 3A)
- NPHP4 (nephrocystin 4)
- TBC1D1 (TBC1 domain family member 1)
- HUNK (hormonally up-regulated Neu-associated kinase)

Down-regulated or lower (83):
ABCC6, ABHD2, ACSBG1, ADAMTS7, ADGRE5, AKIRIN2-AS1, AKR1A1, AKR1C1, ARFRP1, ARHGAP15, ARID4A, ARID4B, ASAP3, ATXN7L1, BABAM2, BATF, BCAT1, BCL2L10, BCLAF1, BCR, BLNK, BLOC1S1, BRCA1, BUB1, CA14,
CA4, CACNB1, CARMIL1, CCDC40, CCNB1, CD4, CD6, CD69, CDC40, CDH10, CENPS, CEP83, CEP85, CHD8, CHI3L1, CIB2, CLDN7, CNOT6, COL11A2, DCUN1D4, DDX60, DENND3, DOCK9, EEF1D, EIF2B3,
ETS2, FAM149B1, FBXL6, FERMT2, FGF5, FMO2, FOXG1, FPGS, FYN, GAPDH, GCAT, GOLGB1, GYS1, HADHB, HCN2, HDAC6, HESX1, IFNA2, IGF1R, ITFG2, MACROH2A1, ME2, MVB12B, NALF1, NPR2,
NTRK2, NUDT21, PCMT1, PPIG, PTPRF, RHOV, RUVBL1, SH3BP5

Set: CPC006 SKMEL28 6H-bms-536924-11.1
